Organism: Rattus norvegicus
Source: Enrichr library DrugMatrix
Set type: genes differentially expressed in rat or human cells and tissues after a compound
Resource: https://ntp.niehs.nih.gov/drugmatrix/

Up-regulated or higher (333):
Cpt1a, Tmem223, Uxt, Ctsf, Fkbp1a, Tmem256, Kansl2, Nipsnap3a, Agxt2, Rps20, Cxcl9, Ube2v2, Rnd2, Klc4, Rheb, Asgr1, Slc2a2, F5, Fabp7, Rpl23, C13h1orf115, Ube2b, Mrps12, Rps6, C5h1orf210,
Slc22a1, Gdi2, Nr2f6, Hao2, Tat, Serf2, Xylb, Selenow, Ces1c, Acad8, Dmac1, Alas2, Pdia5, Tns1, Tyrobp, C1qbp, Ephx2, Rnls, Tbca, Fcna, Pc, Ndufb8, Ubl4a, Erlin1, Tmem205,
Mst1, Gstt3, Trappc6a, Pdlim1, Hacl1, Mcee, Psma6, Slc38a3, Dsp, S100a4, Emc3, Marchf6, Slc40a1, Alad, Ddx1, Pmvk, Lrp11, Pck1, SULT1C1, Cdc42, Selenof, Sult1e1, Abhd14b, Amacr, Gda,
Rpl18, Lamtor4, Lcat, Mrps24, Nedd4, Cavin3, Eif2s1, Rack1, Pold4, Sds, Slc31a2, Uqcc2, Maob, Rnf139, Cyp7a1, Ppm1a, Klkb1, Mdh2, C9, Atp6v0b, Zfp354a, Ddx6, Lamtor1, Lamtor2, Grpel1,
Akr1a1, Farsb, Cd3d, Tmem50a, Itih4, Gadd45gip1, Gemin6, Tmt1a, Adh1c, Icam1, Mgmt, Abcc2, Gsta2, Ctdsp1, Cyp2c6, Sdhb, Baz1b, Nae1, Naxe, Nipsnap1, Pigr, Urod, Azgp1, Trir, Mbl1,
Fn3k, Atp5mc2, Mgat4b, Cert1, Abcb11, Ivns1abp, Dusp11, Pigu, Ndufa5, Cdc50a, Nsun2, Mat2b, Serpina10, C5l1, Stmp1, Cd302, Ppp1cc, Slc37a4, Sod1, Ung, Msmo1, Bet1, Ubr5, Mgst1, Alcam,
RGD1565157, Aadac, Mrps33, Eif5, Fcgrt, Hspa8, Rnf5, Grhpr, Selenbp1, Slc10a1, Ube2r2, Popdc2, Cyb5a, Dennd5a, Snx5, Serpina3n, Sar1b, CES5, Polr2g, Nr1i2, Apoe, Rps15, Aspg, Aldh3a2, Pfdn1,
Ptgr1, Mpst, Jtb, Cox19, Sult2a1, Sdc2, Ubl3, Timm13, Jade1, Rraga, Zfyve21, Tcp1, Depp1, Pgrmc1, Snrnp25, Cdh17, Psme1, Manba, Sec11a, Rps3a, Wfdc2, Vrk3, Gjb1, Sub1, Ppa1,
Ipo7, Mrpl9, Use1, Pyroxd2, Yipf1, Gstm1, Gsta3, Pfdn5, Rbis, Anxa1, Gchfr, Baat, Srsf5, Mtarc2, Slc22a7, Ufsp2, Enpp2, Tob2, Haao, Acadvl, Aox1, Tsku, Tst, C1qa, Nr0b2, Shmt2,
Apcs, Acaa1b, Calm2, Cxcl12, Prdx4, Wbp2, Npm1, Fmo5, RT1-Da, Churc1, Plpp3, Bri3, Abca8a, Hsd17b2, Proc, Maf, Spp2, Pemt, Vps29, Ddc, Acsl4, Epb41l5, Herpud1, Mtarc1, Rpl12,
Mrpl17, Pnp, Ndufb11, Decr1, Cstb, Rab29, Asgr2, Pbld1, Fmo1, Cops4, Acaa2, Plau, Hsd17b6, Plg, Tarbp2, Cnn3, Klf15, Cideb, Pdcd6ip, Stat2, LOC120101643, Sccpdh, Bola1, Rab11a, Rpl39,
Mpc1, Bsg, Stbd1, Cela1, Carhsp1, Polg2, Lias, Txndc15, Minpp1, Hprt1, Psmb7, Prdx1, Fads1, Papss2, Ccl22, Npc2, Nedd8, Mat1a, Cmbl, Tspan12, Nit2, Ankrd46, Dhtkd1, Acsm2, RGD1564906,
Cdo1, Cyp2e1, Nherf1, Polr2i, Dnaja2, Fahd2a, Cyp2c22, Tnfsf12, Gstp1, Pccb, Tuba1b, Dpp4, Usp2, Ephx1, Cd74, Unc50, Khk, Rps10, Gclm, Cldn3, Cyp2a2, Atp6ap2, Cmc1, Mpnd, Rps17,
Pole4, Urah, Ca3, Fth1, Ugt2b15, Mrpl28, Akr7a3

Down-regulated or lower (267):
Tmem150a, Optn, Pxmp2, Tmem176a, Etfb, Adora3, Slc27a2, Bach1, Rps11, Aldh6a1, Yrdc, Ninj1, Tubb4b, Serpina3m, Chpt1, Atp5mf, Hsd17b12, Hrg, Rcl1, Ppp1r3c, Acsl1, Ppcs, Eci3, Cth, Cyp2c11,
Cdh1, Rpl29, Amfr, Ece1, Jun, Oas1k, Crot, Iftap, Acyp1, Pgk1, Kank1, Cyp3a18, G0s2, Kmo, Hmga2, Nlgn2, Sert1, Thoc5, Itih3, Retsat, Rnf130, Avpr1a, Apoa5, Osgin1, Bmp1,
Cfi, Ftcd, Rad23b, LOC120102456, Insig2, Adtrp, Atp13a1, C4bpb, Arhgef19, Rnf10, Prelid1, Rnaset2, Nfe2l2, Sigmar1, Alb, Arl1, Acads, Slc38a2, Ybx1, Vdac3, Oaf, Hsbp1, Abcc6, Mif, Reep6,
Fmo3, Serping1, Smad5, Gabarap, Dgat2, Lgals8, Rps5, Hp, Sdhd, Nit1, Pex13, Stap2, Sparc, Cyp1a2, Cycs, Park7, Lamp2, Nsdhl, Atp5mc1, Nt5e, Tmed9, Rnase4, Slc16a1, Acss2, Akr1c14,
Wbp1l, G6pc1, Hspa5, Pah, Bckdhb, Ier2, Gls2, Sumo3, Vmp1, Btg2, Aadat, Hspe1, Csad, Gbe1, Rpl32, Map2k5, Tmem97, Mxd4, Os9, Cisd1, Agt, Vtn, Zfp36l1, Ap1ar, Acly,
Gc, Net1, Ibsp, Cbs, Dcaf4, Ndufb5, Serpina3c, Cxxc5, Nptxr, Napa, Dstn, Cpq, Rps8, Serp1, Fam120a, Pabir1, Smim14, Eif4g2, Ran, Pdia3, Fetub, Cp, Fbxw5, Ltap1, Mrps5,
Sod2, Tpt1, Prph, Csrp1, Atp5mc3, Cox7b, Gckr, Clpx, Ppp4r3a, Zc3h15-ps3, Akr1d1, Gk, Pcbp1, Nr1h4, Lipc, Acp2, Atp5f1c, Sec11c, Mpp1, Isoc2b, Litaf, Cd14, Acox2, Fasn, Thap3,
Hibadh, Apoa1, Nop10, Manf, Fbp1, Secisbp2l, Nrep, Pts, As3mt, Inhbe, Acta2, C3, Pecr, Ang, Immt, Ldha, HSD3B, P4hb, Tmed2, Tgoln2, Perp, Mrpl27, Comt, Bmal1, Snw1,
Fabp1, Orm1, Cyp4f6, Nme2, Pon2, Ahcy, Manbal, Mgat3, Hspb8, Ndufb7, Sult1a1, Son, Rpl6, Pnrc1, Vkorc1, Slc25a25, Ldhal1, Tprg1l, Ak2, Tollip, Tsc22d1, Isca2, Slpi, Tm4sf4, Rida,
Txn1, Eef1b2, Notch2, Fgb, Nudt4, Rpsa, Dapk1, Tmbim6, Slc22a18, Ndufa3, Uqcrh, Yars1, Hsd17b10, Rarres2, Lamp1, Ugp2, Rbm8a, Phb2, Enpp3, Smpd1, Pacc1, Id2, Dus1l, Eef1g, Swi5,
Kynu, Serpind1, Cyp3a23-3a1, Prodh1, Clta, Smap2, C1s, Acat1, Acadl, Rab5if, Ankrd13c, Stac3, Tm9sf2, Chka, Ivd, Fbxo9, Pklr

Set: N-Nitrosodiethylamine-1.67 mg/kg in Saline-Rat-Liver-5d
